Montelukast
Homo sapiens, Enrichr library Proteomics Drug Atlas 2023

Set type: proteins whose abundance changes after treatment with a compound
Resource: https://www.nature.com/articles/s41587-022-01539-0

Up-regulated or higher (146):
- ARHGEF39 (Rho guanine nucleotide exchange factor 39)
- RCHY1 (ring finger and CHY zinc finger domain containing 1)
- SET (SET nuclear proto-oncogene)
- KCTD20 (potassium channel tetramerization domain containing 20)
- PMS2 (PMS1 homolog 2, mismatch repair system component)
- ZNF114 (zinc finger protein 114)
- IQCB1 (IQ motif containing B1)
- TMEM9 (transmembrane protein 9)
- PIP (prolactin induced protein)
- KMT2B (lysine methyltransferase 2B)
- PCNX1 (pecanex 1)
- TMEM179B (transmembrane protein 179B)
- ARL6IP6 (ARF like GTPase 6 interacting protein 6)
- ZCCHC14 (zinc finger CCHC-type containing 14)
- CDCA4 (cell division cycle associated 4)
- KCTD17 (potassium channel tetramerization domain containing 17)
- CAMKMT (calmodulin-lysine N-methyltransferase)
- PIGX (phosphatidylinositol glycan anchor biosynthesis class X)
- CHST7 (carbohydrate sulfotransferase 7)
- ANKRD39 (ankyrin repeat domain 39)
- NGFR (nerve growth factor receptor)
- CTNND2 (catenin delta 2)
- XBP1 (X-box binding protein 1)
- TRIM62 (tripartite motif containing 62)
- PFKFB1 (6-phosphofructo-2-kinase/fructose-2,6-biphosphatase 1)
- BRPF3 (bromodomain and PHD finger containing 3)
- MED31 (mediator complex subunit 31)
- DBNL (drebrin like)
- CCDC158 (coiled-coil domain containing 158)
- KLHDC10 (kelch domain containing 10)
- CREG1 (cellular repressor of E1A stimulated genes 1)
- RPP21 (ribonuclease P subunit p21)
- REX1BD (required for excision 1-B domain containing)
- ZNF77 (zinc finger protein 77)
- CENPO (centromere protein O)
- ARL4A (ARF like GTPase 4A)
- ITGB1BP1 (integrin subunit beta 1 binding protein 1)
- CCDC150 (coiled-coil domain containing 150)
- NFYA (nuclear transcription factor Y subunit alpha)
- RPL27A (ribosomal protein L27a)
- PLEKHB2 (pleckstrin homology domain containing B2)
- KCTD13 (potassium channel tetramerization domain containing 13)
- CPTP (ceramide-1-phosphate transfer protein)
- CCDC91 (coiled-coil domain containing 91)
- TMOD2 (tropomodulin 2)
- FMNL1 (formin like 1)
- PCTP (phosphatidylcholine transfer protein)
- EIF2B4 (eukaryotic translation initiation factor 2B subunit delta)
- LYST (lysosomal trafficking regulator)
- MLPH (melanophilin)
- TBC1D22B (TBC1 domain family member 22B)
- SLC7A6 (solute carrier family 7 member 6)
- NOMO1 (NODAL modulator 1)
- SLF1 (SMC5/6 complex localization factor 1)
- TNFAIP1 (TNF alpha induced protein 1)
- ZSWIM9 (zinc finger SWIM-type containing 9)
- ARID3A (AT-rich interaction domain 3A)
- PLPP3 (phospholipid phosphatase 3)
- F5 (coagulation factor V)
- SNRPD1 (small nuclear ribonucleoprotein D1 polypeptide)
- ANKRD36C (ankyrin repeat domain 36C)
- FKBP1A (FKBP prolyl isomerase 1A)
- ARHGAP45 (Rho GTPase activating protein 45)
- ARFGEF1 (ARF guanine nucleotide exchange factor 1)
- ZNF200 (zinc finger protein 200)
- ACOX3 (acyl-CoA oxidase 3, pristanoyl)
- RARA (retinoic acid receptor alpha)
- SEL1L3 (SEL1L family member 3)
- NECAB3 (N-terminal EF-hand calcium binding protein 3)
- TRIB3 (tribbles pseudokinase 3)
- ZNF395 (zinc finger protein 395)
- FBXO31 (F-box protein 31)
- SLC38A2 (solute carrier family 38 member 2)
- RWDD2B (RWD domain containing 2B)
- DNAH14 (dynein axonemal heavy chain 14)
- TWSG1 (twisted gastrulation BMP signaling modulator 1)
- B2M (beta-2-microglobulin)
- ALG8 (ALG8 alpha-1,3-glucosyltransferase)
- MIGA2 (mitoguardin 2)
- TBC1D14 (TBC1 domain family member 14)
- COQ2 (coenzyme Q2, polyprenyltransferase)
- METTL22 (methyltransferase 22, Kin17 lysine)
- AEN (apoptosis enhancing nuclease)
- DNAH6 (dynein axonemal heavy chain 6)
- SLC6A8 (solute carrier family 6 member 8)
- RAB40C (RAB40C, member RAS oncogene family)
- RIOX1 (ribosomal oxygenase 1)
- NR1D2 (nuclear receptor subfamily 1 group D member 2)
- GSTO2 (glutathione S-transferase omega 2)
- ERCC6L2 (ERCC excision repair 6 like 2)
- FGF2 (fibroblast growth factor 2)
- F3 (coagulation factor III, tissue factor)
- RNPEPL1 (arginyl aminopeptidase like 1)
- ZNF324 (zinc finger protein 324)
- LRFN1 (leucine rich repeat and fibronectin type III domain containing 1)
- UVRAG (UV radiation resistance associated)
- PWWP2B (PWWP domain containing 2B)
- ATP6V1F (ATPase H+ transporting V1 subunit F)
- LRRC7 (leucine rich repeat containing 7)
- LYSMD2 (LysM domain containing 2)
- CMPK2 (cytidine/uridine monophosphate kinase 2)
- ANKRD54 (ankyrin repeat domain 54)
- NPHP3 (nephrocystin 3)
- RBM48 (RNA binding motif protein 48)
- CDC42EP2 (CDC42 effector protein 2)
- BBS1 (Bardet-Biedl syndrome 1)
- ZWINT (ZW10 interacting kinetochore protein)
- PIEZO2 (piezo type mechanosensitive ion channel component 2)
- PET117 (PET117 cytochrome c oxidase chaperone)
- AMOT (angiomotin)
- CLTA (clathrin light chain A)
- PRELID1 (PRELI domain containing 1)
- LSM11 (LSM11, U7 small nuclear RNA associated)
- CENPH (centromere protein H)
- THAP9 (THAP domain containing 9)
- DENND5A (DENN domain containing 5A)
- DUOX1 (dual oxidase 1)
- IFFO1 (intermediate filament family orphan 1)
- HBA1 (hemoglobin subunit alpha 1)
- ARMC7 (armadillo repeat containing 7)
- KRIT1 (KRIT1 ankyrin repeat containing)
- SOX12 (SRY-box transcription factor 12)
- KIF27 (kinesin family member 27)
- ERCC6 (ERCC excision repair 6, chromatin remodeling factor)
- POTEE (POTE ankyrin domain family member E)
- ITGB3BP (integrin subunit beta 3 binding protein)
- RNF145 (ring finger protein 145)
- FRK (fyn related Src family tyrosine kinase)
- CLASP2 (cytoplasmic linker associated protein 2)
- FAN1 (FANCD2 and FANCI associated nuclease 1)
- CCDC170 (coiled-coil domain containing 170)
- FAM120C (family with sequence similarity 120 member C)
- CGNL1 (cingulin like 1)
- CCDC77 (coiled-coil domain containing 77)
- GREB1 (growth regulating estrogen receptor binding 1)
- PRKRIP1 (PRKR interacting protein 1)
- ZNF175 (zinc finger protein 175)
- CDPF1 (cysteine rich DPF motif domain containing 1)
- DENND3 (DENN domain containing 3)
- ZBTB43 (zinc finger and BTB domain containing 43)
- ABCA12 (ATP binding cassette subfamily A member 12)
- DIXDC1 (DIX domain containing 1)
- ZNF808 (zinc finger protein 808)
- SEMA3B (semaphorin 3B)
- SPTA1 (spectrin alpha, erythrocytic 1)
- ARHGAP44 (Rho GTPase activating protein 44)

Down-regulated or lower (145):
FCHO1, LRRC58, SLC2A13, BLOC1S1, SSH2, SULF2, ZDHHC8, DCLRE1A, ADAM22, MINDY2, CSNK1G2, MNT, NOP10, NDFIP1, ELF3, CCN3, ZNF564, UQCRB, VIM, NDUFB8, MEAF6, TNNI3, SS18L1, HEXD, PPCDC,
CFAP57, GSTM5, PPP1R13B, NFKBIE, GPD1, SUMO2, TEP1, USP20, SNRPF, ABCC3, TRMT2B, ARHGEF40, ZBTB12, ABCC10, PDE4DIP, ALDH1L1, DCLRE1B, PRUNE2, SOX13, PGGHG, KLF13, ZC3HAV1, ESAM, TAF9B, PGRMC1,
CELSR1, ABCC5, TFAP2A, ATP2A1, KHK, ERMARD, USP31, RGL3, PSMC1, LCP1, BORCS6, ATXN1L, ETS2, ATXN3, ANAPC11, ZMYM6, RAD51B, TMSB10, BLZF1, UBE2G2, LSM3, CABLES1, ZFP37, SEMA3A, ZXDC,
HINT2, BHLHA15, MTIF3, SPOPL, ADIPOR1, LTBP1, ZNF672, TFDP2, TSPAN9, PPP1R11, DIABLO, CD58, TMEM175, MAP4K4, RYK, GLCCI1, GPRC5C, NDUFA12, MEGF8, AOC1, TOPORS, S100A2, ZNF451, TNFAIP8, FBXL8,
RASGRP2, COX5B, CCDC82, TFPI, EIF4EBP2, CHRD, FGGY, TMT1A, CREBZF, FANCF, ZNF417, SPATA7, CREB3L2, GDF15, SCAPER, ZNF525, FGFBP1, ZNF658, PDE7A, TUFT1, PITX2, GATC, RASSF2, SLC37A1, ICAM1,
ADIRF, NF1, MORC4, CYP51A1, METTL26, OAF, USP53, MSRA, CLK4, RNF13, ICA1, EVA1C, MRPL12, ENDOG, PHC1, KLF3, GON7, OGFRL1, PLA2G12A, CAND2
